# CRCGN017_MCF10A.TP53.M_24H:J08

Organism: Homo sapiens
Source: Harmonizome dataset Carcinogenome Chemical Perturbation Carcinogenicity Signatures
Set type: small molecule perturbation
Association: gene-small molecule perturbation associations by differential expression of gene following small molecule perturbation
Measurement: gene expression by L1000 assay

oxytetracycline.hcl 33.27 um perturbation at 24 h in MCF10A.TP53.M (Carcinogenome)

Increased expression (48):
MTHFD2, PYCR1, PHGDH, PCK2, ASNS, EIF4EBP1, SLC37A4, CHAC1, HBA1, PSAT1, SLC1A4, AARS1, MYLK, SHMT2, WIF1, ATP11B, CARS1, TRIB3, EPRS1, MARS1, CADM1, SLC1A5, SLC3A2, SARS1, IKBKE,
DECR1, EGR1, ATF4, GARS1, LOC102724560, SLC7A11, ASH2L, ARL2, PIGF, NLRP4, CHMP4B, DDIT4, ADSL, EIF2D, RBKS, WARS1, NDUFB5, CD82, GDF5, PMAIP1, XPOT, AGR2, THYN1

Decreased expression (49):
THAP11, BAG3, CYCS, MRPS2, DIPK1A, UFM1, HMGCS1, BASP1, TCTA, ANXA2, TLE1, POLR2I, TRAPPC3, SLC2A6, UBA1, NELFB, COG7, FUBP3, PIERCE1, MAP7D1, WDR44, NT5DC2, UQCR10, EDC4, ODF2,
PUDP, TIMCC, SMNDC1, RAB9A, ENDOG, LZTFL1, BBOF1, ELAC2, PPP1R26, JUND, TICAM1, INSIG1, COQ4, MRPS15, PFN1, NUS1, ANAPC2, GTF3C4, TPPP3, DNTTIP2, NUDT19, HSPB1, COX6B1, SURF2
